Gene list: Cd47 KO mouse GSE43133 sample 1832
Species: Mus musculus
Database: Enrichr library Gene Perturbations from GEO
Study: GSE43133
Set type: genes differentially expressed after knockdown, knockout, mutation or overexpression of the named gene
Resource: http://www.ncbi.nlm.nih.gov/geo/

Up-regulated or higher (145):
- Creld2 (cysteine-rich with EGF-like domains 2)
- Greb1l (growth regulation by estrogen in breast cancer-like)
- Hoxd8 (homeobox D8)
- Fam184a (family with sequence similarity 184, member A)
- Rab11fip2 (RAB11 family interacting protein 2 (class I))
- Slc46a1 (solute carrier family 46, member 1)
- Plxna4 (plexin A4)
- Ttc9 (tetratricopeptide repeat domain 9)
- Stk26 (serine/threonine kinase 26)
- Ypel2 (yippee like 2)
- Tenm4 (teneurin transmembrane protein 4)
- Aplp1 (amyloid beta precursor like protein 1)
- Tmem86a (transmembrane protein 86A)
- Tspan8 (tetraspanin 8)
- Ppp2r2b (protein phosphatase 2, regulatory subunit B, beta)
- Galm (galactose mutarotase)
- Galc (galactosylceramidase)
- Vdr (vitamin D (1,25-dihydroxyvitamin D3) receptor)
- Fam20a (FAM20A, golgi associated secretory pathway pseudokinase)
- Igfbp3 (insulin-like growth factor binding protein 3)
- Pcsk6 (proprotein convertase subtilisin/kexin type 6)
- B4galt4 (UDP-Gal:betaGlcNAc beta 1,4-galactosyltransferase, polypeptide 4)
- Sdf2l1 (stromal cell-derived factor 2-like 1)
- Rnf128 (ring finger protein 128)
- Thbd (thrombomodulin)
- Il18 (interleukin 18)
- Derl3 (Der1-like domain family, member 3)
- Tfcp2l1 (transcription factor CP2-like 1)
- Rspo1 (R-spondin 1)
- Alpl (alkaline phosphatase, liver/bone/kidney)
- Epb41l4a (erythrocyte membrane protein band 4.1 like 4a)
- Elapor2 (endosome-lysosome associated apoptosis and autophagy regulator family member 2)
- Hid1 (HID1 domain containing)
- Hoxc6 (homeobox C6)
- Csdc2 (cold shock domain containing C2, RNA binding)
- Atp8b5 (ATPase, class I, type 8B, member 5)
- Magi2 (membrane associated guanylate kinase, WW and PDZ domain containing 2)
- Sema3c (sema domain, immunoglobulin domain (Ig), short basic domain, secreted, (semaphorin) 3C)
- Crebrf (CREB3 regulatory factor)
- Cd200 (CD200 molecule)
- Parm1 (prostate androgen-regulated mucin-like protein 1)
- Idi1 (isopentenyl-diphosphate delta isomerase)
- Bcar3 (breast cancer anti-estrogen resistance 3)
- Mir10b (microRNA 10b)
- Sema3b (sema domain, immunoglobulin domain (Ig), short basic domain, secreted, (semaphorin) 3B)
- Ppip5k1 (diphosphoinositol pentakisphosphate kinase 1)
- Ca6 (carbonic anhydrase 6)
- Runx1 (runt related transcription factor 1)
- Septin4 (septin 4)
- Sh3tc2 (SH3 domain and tetratricopeptide repeats 2)
- Lipg (lipase G, endothelial type)
- Pax3 (paired box 3)
- Tnfrsf23 (tumor necrosis factor receptor superfamily, member 23)
- Chst11 (carbohydrate sulfotransferase 11)
- Dock8 (dedicator of cytokinesis 8)
- Rasgrp3 (RAS, guanyl releasing protein 3)
- Angpt4 (angiopoietin 4)
- Kcnab1 (potassium voltage-gated channel, shaker-related subfamily, beta member 1)
- Insig1 (insulin induced gene 1)
- Chchd10 (coiled-coil-helix-coiled-coil-helix domain containing 10)
- Fam180a (family with sequence similarity 180, member A)
- Tuft1 (tuftelin 1)
- Mboat2 (membrane bound O-acyltransferase domain containing 2)
- Itga11 (integrin alpha 11)
- As3mt (arsenite methyltransferase)
- Cdh3 (cadherin 3)
- Lrp2 (low density lipoprotein receptor-related protein 2)
- Mylk (myosin, light polypeptide kinase)
- Nt5e (5' nucleotidase, ecto)
- Scel (sciellin)
- Prkd1 (protein kinase D1)
- Myo5b (myosin VB)
- Tmtc1 (transmembrane and tetratricopeptide repeat containing 1)
- Htr2b (5-hydroxytryptamine (serotonin) receptor 2B)
- Fgfr2 (fibroblast growth factor receptor 2)
- Agtr1a (angiotensin II receptor, type 1a)
- Atp1b1 (ATPase, Na+/K+ transporting, beta 1 polypeptide)
- Gdf6 (growth differentiation factor 6)
- Ero1b (endoplasmic reticulum oxidoreductase 1 beta)
- Ptger3 (prostaglandin E receptor 3 (subtype EP3))
- Tmem108 (transmembrane protein 108)
- Sv2a (synaptic vesicle glycoprotein 2a)
- Ak5 (adenylate kinase 5)
- Aif1l (allograft inflammatory factor 1-like)
- Epb41l5 (erythrocyte membrane protein band 4.1 like 5)
- Arhgef26 (Rho guanine nucleotide exchange factor 26)
- Gabrb1 (gamma-aminobutyric acid type A receptor subunit beta 1)
- Stx3 (syntaxin 3)
- Emx2 (empty spiracles homeobox 2)
- Actn3 (actinin alpha 3)
- Trem2 (triggering receptor expressed on myeloid cells 2)
- Strbp (spermatid perinuclear RNA binding protein)
- Pcdhb16 (protocadherin beta 16)
- Lss (lanosterol synthase)
- Anxa8 (annexin A8)
- Cybrd1 (cytochrome b reductase 1)
- Bex4 (brain expressed X-linked 4)
- Snx32 (sorting nexin 32)
- Mtus1 (mitochondrial tumor suppressor 1)
- Kdr (kinase insert domain protein receptor)
- 9330132A10Rik (RIKEN cDNA 9330132A10 gene)
- S1pr5 (sphingosine-1-phosphate receptor 5)
- Pkhd1l1 (polycystic kidney and hepatic disease 1-like 1)
- Hoxc13 (homeobox C13)
- Enah (ENAH actin regulator)
- Prr5l (proline rich 5 like)
- Itm2a (integral membrane protein 2A)
- Fabp3 (fatty acid binding protein 3, muscle and heart)
- Sugct (succinyl-CoA glutarate-CoA transferase)
- Krt14 (keratin 14)
- Adamts16 (ADAM metallopeptidase with thrombospondin type 1 motif 16)
- Vat1l (vesicle amine transport protein 1 like)
- Ahr (aryl-hydrocarbon receptor)
- Greb1 (gene regulated by estrogen in breast cancer protein)
- Lgr5 (leucine rich repeat containing G protein coupled receptor 5)
- Serpind1 (serine (or cysteine) peptidase inhibitor, clade D, member 1)
- Podxl (podocalyxin-like)
- Pmepa1 (prostate transmembrane protein, androgen induced 1)
- Mir27b (microRNA 27b)
- Wt1os (WT1 transcription factor, opposite strand)
- Dact1 (dishevelled-binding antagonist of beta-catenin 1)
- Adam22 (a disintegrin and metallopeptidase domain 22)
- Daam2 (dishevelled associated activator of morphogenesis 2)
- Mir10a (microRNA 10a)
- Lama5 (laminin, alpha 5)
- Ncam1 (neural cell adhesion molecule 1)
- Ddit3 (DNA-damage inducible transcript 3)
- Prss12 (serine protease 12 neurotrypsin (motopsin))
- Gabra4 (gamma-aminobutyric acid type A receptor subunit alpha 4)
- Klhl30 (kelch-like 30)
- E330013P04Rik (RIKEN cDNA E330013P04 gene)
- Mir24-1 (microRNA 24-1)
- Olfml2b (olfactomedin-like 2B)
- Hoxd4 (homeobox D4)
- Dok6 (docking protein 6)
- Chrnb1 (cholinergic receptor nicotinic beta 1 subunit)
- Nrn1 (neuritin 1)
- Kifc3 (kinesin family member C3)
- Bmper (BMP-binding endothelial regulator)
- Rasl11b (RAS-like, family 11, member B)
- Adgrg1 (adhesion G protein-coupled receptor G1)
- Slc6a6 (solute carrier family 6 (neurotransmitter transporter, taurine), member 6)
- Kcnd2 (potassium voltage-gated channel, Shal-related family, member 2)
- Tlcd4 (TLC domain containing 4)
- Ca12 (carbonic anhydrase 12)

Down-regulated or lower (455):
4930486L24Rik, Abca8a, Abcd2, Ace, Acss3, Adam12, Adam23, Adamts15, Adamts5, Adamts1, Adamts6, Adcyap1r1, Adgrd1, Adgre1, Adh1, Adm, AF357355, Agmo, Agt, Ahsg, AI607873, Aim2, Alcam, Aldh1a2, Ampd3, Anln,
Aox3, Apbb1ip, Apobec1, Apobec3, Apoe, Arhgap11a, Arhgap6, Arrb1, Arrdc3, Arrdc4, Arsj, Asf1b, Aspm, Atad2, Atp6v0d2, Aurkb, AW112010, B3galt1, BC023105, BC028528, Birc3, Blvrb, Brip1, Bst1, Btc,
Bub1, Bub1b, C3ar1, C4b, Ca13, Cachd1, Hpca, Calcrl, Ccbe1, Ccl2, Ccl3, Ccl5, Ccl6, Ccl7, Ccl9, Ccn2, Ccna2, Ccnb1, Ccnb2, Ccne2, Ccrl2, Cd109, Cd14, Cd38, Cd44,
Cd53, Cd80, Cdk1, Cdkn3, Cdo1, Cebpd, Cemip, Cenpa, Cenpe, Cenpi, Cenpk, Cenpn, Cep55, Ces2g, Cfb, Ch25h, Chek1, Chil3, Cip2a, Ckap2, Ckap2l, Cks2, Clca1, Clca2, Cldn1,
Cldn11, Clec2d, Clec4e, Clu, Cmpk2, Cnrip1, Col15a1, Corin, Cp, Csf1, Ctsh, Ctsk, Cxcl1, Cxcl10, Cxcl13, Cxcl16, Cxcl2, Cxcl5, Cybb, Cyp2d22, Cyp2j6, Cyp2r1, Cyp7b1, D17H6S56E-5, Dapk1,
Ddias, Ddx60, Depdc1a, Dhx58, Diaph3, Dlgap5, Dock10, Dpep1, Dpt, Dram1, Dtl, Dtna, Dtx4, E2f8, Ear1, Ear10, Ear12, Ebf1, Ect2, Eda2r, Efemp1, Egr1, Egr2, Lbp, Eng,
Enpp2, Epb41l3, Ereg, Errfi1, Etv1, F3, Fabp4, Fam111a, Fancd2, Fap, Fbxo5, Fetub, Fgf7, Fgl2, Fignl1, Flt1, Fmnl2, Fmo2, Fmo3, Fmo4, Folh1, Fxyd5, Galnt18, Gas7, Gbp11,
Gbp2, Gbp3, Gbp4, Gbp5, Gbp7, Gbp9, Gen1, Gfpt2, Gm12250, Gm4841, Gnb4, Gpnmb, Gprc5b, Gpx3, Gucy1a1, Gvin-ps3, Gvin-ps5, Gvin1, Gvin4, H19, H2-Q5, H2-Q6, H2-T24, H2ac15, H2ac4,
H2bc14, H2bc23, H2bc3, H2bc6, H2bc7, H3c10, H3c11, H3c13, H3c14, H3c2, H3c3, H3c7, Has2, Hdc, Hells, Heph, Hif3a, Hmcn1, Hmgb2, Hmmr, Hpgd, Hpse, Hsd11b1, Hspb7, Htr2a,
Htra3, Icam1, Ifi203, Ifi205, Ifi213, Ifi27l2a, Ifi44, Ifit3, Ifit3b, Igf1, Igsf6, Iigp1b, Iigp1c, Il6, Irf7, Irgm2, Itga2, Itga8, Itgbl1, Jam2, Kif11, Kif15, Kif23, Kif2c, Knl1,
Knstrn, Kntc1, Lama2, Lama4, Laptm5, Lcn2, Lilrb4a, Lilrb4b, Lmcd1, Lonrf3, Lpl, Ltbp1, Ltbp2, Lum, Ly6a, Ly6c1, Ly6e, Lyz2, Mad2l1, Mastl, Mcm3, Mcm5, Mef2c, Meg3, Melk,
Hgf, Mfap2, Mfap5, Mgp, Mir675, Mis18bp1, Mki67, Mmp27, Mmp3, Mmp8, Mpeg1, Mrc1, Ms4a4c, Ms4a4d, Ms4a6c, Ms4a6d, Mx1, Mybl1, Myo1b, Naalad2, Naip2, Naip7, Ncapg, Ncapg2, Ncaph,
Ndn, Neil3, Neurl3, Nfkbia, Nfkbiz, Ngf, Nid1, Notch1, Nox4, Npr3, Nr1h4, Ear2, Nr4a2, Nrp1, Nuf2, Nusap1, Oas1a, Oas2, Oas3, Osr1, Palmd, Pamr1, Pappa, Parp14, Pbk,
Pclaf, Pcolce2, Pdgfrb, Penk, Phf11a, Phf11c, Phf11d, Pi15, Pid1, Pla1a, Plau, Plek, Plet1, Plk1, Plk4, Plpp1, Plpp3, Pola1, Pole, Postn, Prc1, Prelp, Prg4, Prim1, Prkar2b,
Prokr2, Pros1, Prr11, Prrx1, Psmb10, Psmb8, Ptgs2, Ptx3, Pwwp3b, Rab32, Racgap1, Rad18, Raet1a, Rapgef5, Rassf2, Rgs2, Rhoj, Ripor2, Ror1, Rsad2, Rspo3, S1pr3, Saa3, Sack1d, Cd36,
Scn7a, Serpina3c, Serpina3f, Serpina3h, Serpina3m, Serpina3n, Serpinb1a, Serpinb2, Sgo1, Sgo2a, Sh3bp5, Shcbp1, Sirpa, Ska3, Slc10a6, Slc16a7, Slco3a1, Slfn10, Slfn5, Slfn8, Slpi, Smc2, Socs2, Sorbs2, Spag5,
Sparcl1, Spc25, Sphk1, Spon1, Srgn, St3gal6, Stc2, Steap4, Stil, Stmn2, Sulf2, Svep1, Tap1, Tcf19, Tdo2, Tent5a, Tfpi2, Tgfbi, Tgtp1, Thsd7a, Ticrr, Tll1, Tmem35a, Tnfaip3, Tnfaip6,
Tnfsf18, Tnip3, Top2a, Tox, Tpx2, Trib2, Trim14, Trim30a, Trim30d, Trip13, Trmt13, Trps1, Ttk, Tubb6, Txnip, Ube2c, Usp18, Ust, Vcan, Vegfc, Vegfd, Vnn1, Vnn3, Vstm2a, Wdhd1,
Wfdc17, Rad51, Zbp1, Zdhhc2
